CLK4
Homo sapiens, Harmonizome dataset LINCS L1000 CMAP CRISPR Knockout Consensus Signatures

CDC-like kinase 4. The protein encoded by this gene belongs to the CDC2-like protein kinase (CLK) family. This protein kinase can interact with and phosphorylate the serine- and arginine-rich (SR) proteins, which are known to play an important role in the formation of spliceosomes, and thus may be involved in the regulation of alternative splicing. Studies in the Israeli sand rat Psammomys obesus suggested that the ubiquitin-like 5 (UBL5/BEACON), a highly conserved ubiquitin-like protein, may interact with and regulate the activity of this kinase. Multiple alternatively spliced transcript variants have been observed, but the full-length natures of which have not yet been determined. [provided by RefSeq, Jul 2008] (NCBI Entrez Gene Database, 57396)

Link: https://ncbi.nlm.nih.gov/gene/57396
Set type: gene perturbation
Association: gene-gene associations by differential expression of gene A following perturbation of gene B
Measurement: gene expression by L1000 assay

Increased expression (250):
HSPA1A, SERPINB2, STK10, PPP1R15A, EGR1, KRT14, BAG3, POLR2D, HSPA2, CHAC1, DDIT3, TAC1, KLF9, STC2, BTF3P11, STK26, NR4A2, RGCC, GADD45A, MAP1LC3B, IRS2, DSP, SNX7, FOXD1, ZFP36L2,
INHBA, SLC38A2, BMP2, FHL1, MCM2, AZGP1, FGFR1, ATF3, S100P, H1-0, EHD3, CRYAB, DEPTOR, PERP, KLF6, GALNT14, IFRD2, KRT19, KANK1, RIPK2, MAGEA4, ZNF331, HSPH1, LYST, NFIL3,
ASNS, CNOT4, YBX3, PRTN3, ZNF165, TRIB3, ATF4, G0S2, CRABP2, GNAS, FRS2, ZFP36, PTBP3, ATF7IP, AKAP12, SERTAD2, KRT15, HSPA6, STX4, RNPS1, POU4F1, CHD7, PDE4DIP, DHRS2, ZHX2,
RRAGC, ZIC1, HMOX1, ELANE, ZNF586, AKR1C2, ARMCX3, CDV3, KIN, MCL1, QPCT, MFAP5, IL6, DNAJB1, WBP11, TSC22D2, EIF5, GNA13, STAM, SLC2A5, MS4A3, TNNC1, VGLL4, HMGA1, ACSL1,
VLDLR, SLC2A3, SCEL, CEBPG, GDI2, SUPV3L1, JMJD6, LTF, RRP12, IDH3B, TPTE, DNAJB6, ADAM10, DUSP2, EIF3F, H3-3B, RCAN1, SLC7A1, SST, ZFAND5, FOSL2, BEX1, SERPINB8, SELE, PNN,
SLC19A2, JMJD1C, SARS1, WAC, HSPB1, TIPARP, GARS1, ZBTB10, U2AF1, CSTA, STAT1, PCBP2, NOP56, RSRC2, IVNS1ABP, MME, JUNB, CDC20, NCOA3, MNAT1, OSER1, ATP6V1C1, MCUR1, GSK3B, EDN1,
AFF4, GABPA, DUSP1, PCOLCE2, MT1M, RADX, ADIPOQ, INAVA, S100A10, ADGRL2, UPF2, KRT23, RYBP, BANP, PLCB1, CCN3, SLC18A1, TENT5A, ARHGAP12, SPRY2, PXDC1, PEG10, OXSR1, NPC1, RRAGD,
BCAT1, PHLPP1, BTG1, PMAIP1, CRCT1, RNF128, NAPG, MYC, ROBO1, C3orf52, HACD3, EIF1B, SNAPC1, ESRP1, ZMYM2, H1-10, EPCAM, TPD52L1, IL33R, MAGEA12, SLC38A1, TLK2, ADGRG6, CHEK1, ITSN2,
PCBP1, TCEAL2, CDH1, PLK2, DDX3X, TFPI2, RORA, CIAO3, PRPF18, HTR2B, AGO3, EIF3H, AREG, PRSS8, ARGLU1, KPNA4, WAPL, CHORDC1, IFRD1, PPP3CC, UGT2B28, SYNCRIP, ADAMTS5, WARS1, GTPBP4,
IL24, CEACAM8, MRPS2, NR1D2, PCNA, SH3YL1, FAM117A, GOT1, IDI1, RNF44, ZNF43, EGFL6, RAN, LRRC32, CCNB1IP1, COMP, APOA1, MAGOH, RPL10, EDC3, HGS, PDCD6IP, PRRC2C, MMP8, ITCH

Decreased expression (250):
COL4A5, CPVL, LGALS1, TNFSF10, AQP3, CASP10, NR2F1, CXCL14, RNASE1, SELENOP, TMT1A, POLE2, SCD, CD320, CD58, SRGN, AIF1, CHN2, CLU, F2R, SELENBP1, JCHAIN, IFITM1, HOPX, RCBTB2,
CLEC7A, DEGS1, PLAAT4, F13A1, FCGBP, STAB1, RARRES1, IFI6, EMP3, PTPRN2, CD2, LY86, CTSH, HMGB3, MS4A6A, ABCC3, CD300A, IGFBP4, ACSL5, TRIB2, C1QB, LMO3, TYROBP, DMBT1, SQOR,
FGL2, MDFIC, CLCA1, CEACAM5, SUB1, NIPSNAP2, C7, C1QA, ADAM9, CHST1, AXL, ABCC4, ALOX5, FOXF1, BCHE, FGFR3, NUPR1, MS4A4A, XPO7, CD3E, FSTL1, SDHAF3, RPS6KA5, ARID4A, PLAT,
CYP51A1, LST1, KCNJ2, SLA, TMC5, DHCR24, SLC25A46, LPAR1, TMSB15A, RAPGEF5, TNFSF13, CSGALNACT1, SPINK2, ARHGDIB, NINJ2, C4BPA, DPYD, COL3A1, ZNF185, MMP12, CEACAM7, FABP1, CD48, TFPI, NUP43,
FCGR2A, DPYSL3, S100A9, ITM2A, NAAA, COX16, MFHAS1, GALNT6, FCER1G, EIF5A, CCR5, ZBTB18, CTSS, NID2, STT3A, ZBTB20, PTP4A3, PRKCQ, IGSF6, CD3D, SUCLG2, AKR7A2, BNIP3L, CTSC, BPHL,
H2AZ2, CDCA4, KLHL23, GIMAP4, SLC25A37, IGFBP5, THAP12, IQGAP2, CYBB, TMEM63A, SLC27A2, PIN1, PRDX2, RSAD2, CCR1, CD209, MZB1, A2M, UBE2C, DCXR, C2, HPGD, SLCO2B1, LY6E, ATP10B,
COXFA4, RNASE6, UBE2J1, AKT1, PMEPA1, S100A2, SPAG16, TOMM34, SOCS1, EVI2A, FST, FRZB, LOXL1, C3, TGFB1I1, EMID1, BST2, CD86, KANK2, CHI3L1, MGAT2, ADAM19, FJX1, MAN1C1, WWTR1,
ECI2, UQCR11, NCAPD3, EPHB3, TFDP1, EDN3, ASF1A, WT1, ADORA2B, FCGR2B, STEAP3, HSD17B8, SPARCL1, SMARCD3, PPA2, AQP1, MAF, PRDX4, LPCAT1, KLRB1, RASSF2, SLC44A4, IFITM2, LAMA5, TSPAN4,
TGFBI, SEC23A, IL2RB, TNFAIP2, ACAT2, RTN2, WFDC1, GNG10, PRKAR2B, PUDP, NFIB, TMBIM4, TECPR2, SLC15A2, DUOX2, MCUB, CFI, GZMA, EMILIN1, IGFBP2, NNMT, NOX1, ATP5MF, ADAP2, LARS1,
TXN, HLA-DMB, CD4, ZNF217, TBXAS1, SFRP1, PLPBP, APOBEC3G, RTN3, PDGFA, PDGFRA, BAD, ANGEL2, RGS10, SLC46A3, B3GNT1, HAMP, PDE9A, HNRNPL, COL6A3, LGALS3BP, KCNN4, NDUFA7, OLFM1, PADI2
